Organism: Mus musculus
Source: Enrichr library RNAseq Automatic GEO Signatures Mouse
Set type: genes differentially expressed between conditions of a GEO RNA-seq study

Up-regulated or higher (250):
Flnb, Shroom1, Pafah1b3, Mab21l2, Plppr3, Ntn1, Txnip, Gm20422, Renbp, Prag1, GM10722, Rasgrp1, Gnb2, Rhpn2, Ptgs1, Arvcf, Rpl36a-ps3, Twist1, Atp5f1d, Gmpr, Cd82, Otoa, Sptb, Abca2, Pde1a,
Rps10, Col28a1, Acads, Ftl1, Epn1, Poll, Gga1, Zmiz2, Heyl, Selenow, Gm10221, Matn2, Dgkz, Grina, Lin7a, Rpl35, Spon1, Mettl27, D8Ertd738e, Rnf31, Nell2, Bex3, Scyl1, Cope, Ldlrad4,
Ky, Lpin1, Spock2, Maob, Ubc, Rpl37a, Rps19, Rufy4, Ergic3, Ubald1, Rgr, Ahcyl, Stag3, Rpl8, Efemp2, Myl6, Rbck1, Hmcn1, Cdk10, Trp53i11, Ipo13, Ptms, Mbd3, Osbpl10, Gm10052,
Dkk3, Ctsa, Pgghg, H3f3c, Mapk3, Lmtk3, Pnma8b, Xrcc1, Spats2l, Mxra8, Gm15427, Bmp3, Eif3k, Gabbr2, Bcl9l, Psap, Tmem164, Gm10288, Pcyt2, Gm5148, Slc8a2, Atp9a, Slc27a4, Slc7a4, Nup210,
Man2b1, Chrna4, Cnot12, Gfpt2, Calcrl, Mx1, Kcnk13, Dnpep, Emc10, Rps14, Rcor2, Slc8a3, Slc29a1, Ampd3, Rabac1, Pcbp4, Ncln, Aldh2, Pld3, Cxcr4, Smpd3, Sv2b, Sbf1, Pfkl, Itpk1,
Rxrb, Gm9843, Nlrp5-ps, Gm19680, Selenbp1, Ctc1, Prkch, Bcas1, Fcho1, Rtl5, Gm15387, Atox1, Tagln3, Palm, Trafd1, Rpl28-ps1, Efs, Gap43, Tmie, Snph, Kdm4b, Mmp11, Gpr162, Pwwp4c, Nenf,
Tmem205, Rps15, Pik3r2, Dpysl5, Rapgef3, Prkcsh, Gm10163, Ptpre, Gpd1, Fmnl3, Gm12397, Ifitm3, Fzr1, Cfap53, Numbl, C1qtnf5, Bckdha, Map1lc3a, Rnh1, Fau, G0s2, Nt5dc2, Htr3a, Tmem132b, Phc2,
Mrps21, Slc38a3, Fbxw5, Rasl12, Atp7b, Plekhg2, Mical1, Aldh1a1, Pnkp, Arrdc1, Oplah, Mpnd, Tmem265, Lama5, Castor1, Wscd1, Pdk2, Tcn2, Akr7a5, Lingo1, Mknk2, Lrp5, Usp20, Ptpn23, Ptp4a3,
Klc4, Msrb1, Wbp1, Gpsm1, Cavin2, Btd, Rps18, Cacna1c, Sod3, Klc1, Uba52, Colq, Glmp, Sparc, Wipf3, Cntnap1, Rbx1-ps, Miip, Tmem86a, Trpm4, Sema4g, Sorbs3, Sh3bgrl3, Cul7, Rps5,
Lamb2, Rpl41, Masp1, Tuba1c, Wdr90, Gm4202, Gm5776, Anapc2, Smoc1, Kcnt1, Gaa, Pigt, Tcirg1, Rps9, Ltbp4, Crlf1, Anxa6, Rpl18, Gna14, Bcar1, Mrc2, Ndufa13, Myl9, Irx2, Plod1

Down-regulated or lower (250):
Ube2v2, Negr1, Rps12-ps4, Thap12, Mindy3, Etfrf1, Gng5, Pdcd10, Sox11, Zfp1009, Gm10233, Dis3, Cisd2, Mcts1, Gk, Syt13, Cbfb, Mtmr11, Rps15a-ps7, Vav3, mt-Co2, Dpy19l1, Foxn2, Gbp9, Rasa2,
Eva1a, Trappc13, mt-Nd2, Frem1, Lonrf2, mt-Atp8, mt-Nd4l, Tm9sf2, Eif3j1, Cldnd1, Golm1, Nap1l2, Lratd1, Nat2, Pigg, Spry2, Prrx1, Itgav, Tnfsf18, Tmem229a, Atrnl1, Uchl3, Rnf139, Slc72a1, Sucnr1,
Phkb, Nptn, Rida, Mageh1, Peg12, Fut8, Fam174a, Tmco1, Gm9794, Foxr2, Il1rap, Tm2d1, Cox7c-ps1, Rab5a, Polr1f, Mapk10, Syncrip, Chst11, Cpeb4, Ccnh, Nipa2, Cdc14a, Mpc1, Chac2, Septin7,
Ube2w, Tank, Sft2d1, Gm29397, Nxph1, Gm20689, Strn3, Klf9, Hdgfl3, GM9747, Hspa12a, Zfp617, Bicd1, Plppr5, Crot, Ube2n, Zdhhc13, Emx2, mt-Cytb, Tlr3, Srp54a, Mid2, Eif3j2, Pcdh7, Rab8b,
Yaf2, Tmem165, Grm5, Adgrg6, Gm9795, Rab10, Gm4724, Kpna3, mt-Nd5, Gm4294, Fgfr2, Fstl5, Cdh11, Abhd17c, St7l, Ptgr2, mt-Nd6, Yipf6, Cacna2d1, Efhd1, Ano3, Bmi1, Nudt7, mt-Co3, Samd9l,
Ndufb4, Gpc6, Emc2, Bmp2, Trim66, Capza2, Gm9892, Memo1, Gcnt4, Vps50, Csmd2, Fndc3c1, Slc35f1, Bcap29, Chd5, mt-Nd1, Rgs20, Trim9, Chrdl1, Cadps, Rb1, Actr3b, Zfp770, Tnfrsf21, Zbtb6,
Ralgapa1, Wasl, Arl6, Yae1d1, Tpgs2, Ddo, Cdh19, Pcdha11, Cap2, Cnih4, Tcea1, Liph, Usp51, Stk17b, Xpo4, Rab39b, Hnrnpd, Mrpl57, Zdhhc21, Mmgt1, Rragb, Zfp24, Atg3, F3, Abcb7,
Ssb, Id1, mt-Atp6, Gpd2, Pigm, Mphosph8, Osbpl8, Lgr4, Mmd, Lypla1, Dpm1, Cd93, Bzw1, Prmt3, Hs2st1, Zfp955b, Fmnl2, Gm15899, Ermp1, Dach1, Zfp708, Tm9sf3, Jag1, Golm2, GM21967,
Pspc1, Kpna4, Slc30a1, Alkbh8, Fam181b, Naaladl2, Elapor2, Dipk2a, Slc33a1, B3gnt5, Cldn12, Lyn, Trdmt1, Arx, Arfip1, Zfp931, Naa30, Kras, Rnf149, Arhgap5, Lrrc8b, E2f5, Sucla2, Atad1, mt-Nd4,
Nhsl2, Emc7, Six3, Zfp97, Cdc73, Tmed5, Grm3, Ndp, Erlec1, Agmo, Elavl3, Vbp1, Fezf1, Naf1, Gstcd, Chst2, Hecw2, Rhoq, Itfg1, Gm1972, Ankrd29, Snx13, Sdk2, Nefm, Tshz2

Gene list: Chd5 Biogenesis Controlling Specification GSE80583 1
Study: GSE80583
